Organism: Mus musculus (genes given as human orthologs)
Source: ChEA3 benchmark signatures
Content: genes that go up after a single transcription factor is knocked out, knocked down or overexpressed (GEO study)

Genes (384):
SLC6A9, SLC31A1, FAM20C, GNB4, QPCT, GPC1, LAMA4, ALDH3A1, TCP11X2, RILPL2, PRSS46P, ITGB3, ASAP2, TMEFF1, SLC1A2, DACH1, SERPIND1, BCR, LRP11, CXCR1, PADI2, TREML2, CDR2L, PRKAR1B, GFI1,
LTBP3, ARRB1, MAN1A1, CLEC4D, GYPC, FHL2, INHBA, FAM110C, SLC22A4, TREM2, MAST4, SEMA4D, PDE8B, VPS37B, PTGIR, CH25H, HTRA1, RCN1, IKBKE, FGL2, RASGRP3, SPP1, DHDH, TSPAN3, YAP1,
TMEM40, COL4A2, THBS1, NAGS, TCEAL1, ALDH1A2, EPAS1, REG3G, PTAFR, GPR84, TFRC, RELL1, COL4A1, B3GALNT1, RBPMS2, CDO1, MUSTN1, CDH5, ABLIM1, LPAR3, DENND11, KCNMB1, COL6A3, ADAMTSL5, GTSF1,
CYFIP2, CHCHD10, GNG12, TSPAN7, CD109, SPHK1, SLAMF7, TMEM37, IFITM2, PSTPIP1, PDPN, PCSK6, ENTPD3, MMP14, SDC1, CC2D2A, PAPSS2, FBP1, ADRA2C, NSMAF, GREB1, RAB34, ARMCX2, IGF2BP3, SLC28A2,
HPSE, FAM117A, KCNN4, ANGPTL2, INSL6, TRIB3, LAMA1, FKBP11, CPEB1, FABP7, TNFSF8, NRCAM, RAB38, FSTL1, FAM181B, TST, SHOX2, ECM1, ADGRE5, CD79B, CAVIN4, CA13, C1QA, NOL3, ARHGAP10,
LIPN, AKT3, RASA4, PPIC, PTGS1, RGS18, CD200, IER3, RNF128, IGF1, ST14, EPHX2, ABCB1, ASS1, RSAD2, TMEM171, CCL4, SLFN5, CST6, PDLIM4, ATP1A3, MMP13, HAL, CD3D, GRM8,
TNIP3, PLA2G2D, VCL, S100A8, HSPB8, TMEM26, MANSC1, TCEAL5, UBE2E2, CCND1, TLR1, CSF1, P4HA2, SASH1, TARM1, TPCN1, C1QC, TMEM114, NEDD4L, ARNT2, HOPX, SLC7A11, RASGRP1, RIPPLY3, MYO10,
CD200R1L, C1QTNF6, SLC10A6, TSPAN13, DLG3, COL5A3, SLAMF8, LRG1, ST8SIA4, SYDE1, VASN, PRKCB, RSPH9, SLC6A8, FGD6, MND1, PDGFA, CCDC38, CMPK2, GREM1, LAMC2, BOK, PLBD1, FLVCR1, IGF2R,
ABCG2, CPNE2, GAS6, GCNT3, SLC11A1, GATA3, CMTM8, LDHB, LAMB1, RILPL1, MYO5A, EPHX4, FOLR2, S100A9, ANPEP, USP18, PLPP3, CCL3L3, CKAP4, RIPK4, CITED4, CDS1, ARFGEF3, SDC4, PLA2G7,
EBI3, WFS1, ATF7IP2, HCN3, GRTP1, ELOVL7, LAT2, RBP4, CRIP1, GPNMB, IGFBP6, SOCS3, P2RY1, HOXB4, AADAT, CNRIP1, ACER3, ADGRG6, NPY, PALMD, KIF1A, ZBTB7C, DAPK2, CHST11, AOAH,
RASSF8, ABCA8, OR8G2P, SEL1L3, ACOX2, EIF4E3, MRAP, CLEC5A, PKDCC, GADD45A, GPR68, ADCY4, STXBP5, CADM1, MMP2, PMP22, ZRANB3, AQP9, BTBD3, CCL13, IL6, MREG, MYO18B, RAI14, CLCA1,
MYOM3, ABCC3, PKP2, H1-3, C1QB, MMP12, TENT5C, ABTB2, HNMT, IL7R, SLC36A2, SLC6A13, C3AR1, THRB, SLC6A12, RHOU, MAP3K6, CD3G, CD93, STAC2, CA2, ADCY9, DUSP4, OR8B4, SESTD1,
PRNP, S100A1, GNG11, PDZK1IP1, SLC22A12, LRRC27, DMKN, RGS1, MMP9, VASH2, ENDOD1, GASK1B, LIMS2, TSPAN4, CDK18, SLC30A4, SOX7, SCN1B, HTR2B, CCL24, MFGE8, ACOD1, HOXB7, CAMKK1, F3,
APBB2, ODAD2, NAALADL1, CMKLR1, B4GALT6, PRSS3, ZDHHC14, HP, FYB1, GRAP, BAG2, TNS3, CEBPE, MARK1, SCLY, TBX1, BLNK, SYNGR1, ETV1, ARAP2, LHX2, ACSL3, HBEGF, ASNS, CEACAM19,
GPR176, COX6A2, BCL7A, PLCB4, CD63, PTK2, CA6, FLNB, SLC2A1, PROCR, ADAM8, SLCO4A1, PDGFRA, ADGRG3, TIPE3, GSTM1, SPSB4, MAFB, ANKH, GFPT2, CLSTN3, CYP2J2, ARG2, AWAT1, NINJ1,
LRRC1, MSR1, TIMP1, GNG8, SMYD2, SLC27A6, THY1, OIT3, ARG1

Experiment: BACH2 KO MOUSE GSE54050 CREEDSID GENE 2773 UP
